Organism: Homo sapiens
Source: Harmonizome dataset NIBR DRUG-seq U2OS MoA Box Gene Expression Profiles
Set type: drug perturbation
Association: gene-drug perturbation associations by differential expression of gene following drug perturbation
Measurement: gene expression by RNA-seq

Increased expression (43):
GNG5 EIF3F TRMT112 MYL2 DDIT4 CDC20 CYP24A1 CCNE1 RPS15 RPS9 SNX8 THOC6 ALDH7A1 FTL VIM PSMB3 KRT18 HMGA1 BLVRB RPS7 RPL18A COX4I1 NDUFA11 EIF4EBP1 RPL37A
SLC3A2 IFITM3 NDUFB10 UBL4A COX6B1 KISS1 FAU SNRPD2 UPP1 CEBPB EIF5AL1 S100A6 TAF7L SCO2 POLR2E UBC TRAF7 TRIM16

Decreased expression (37):
- DHRS2 (dehydrogenase/reductase 2)
- TUBB6 (tubulin beta 6 class V)
- STAU2 (staufen double-stranded RNA binding protein 2)
- RAVER1 (ribonucleoprotein, PTB binding 1)
- PLBD2 (phospholipase B domain containing 2)
- PLA2G12A (phospholipase A2 group XIIA)
- CDK2AP2 (cyclin dependent kinase 2 associated protein 2)
- ZNF410 (zinc finger protein 410)
- MAGED2 (MAGE family member D2)
- PGK1 (phosphoglycerate kinase 1)
- MED20 (mediator complex subunit 20)
- JPT1 (Jupiter microtubule associated homolog 1)
- PHLDA1 (pleckstrin homology like domain family A member 1)
- ID1 (inhibitor of DNA binding 1)
- GABARAP (GABA type A receptor-associated protein)
- NCAPD2 (non-SMC condensin I complex subunit D2)
- CERK (ceramide kinase)
- PIP4K2B (phosphatidylinositol-5-phosphate 4-kinase type 2 beta)
- MUL1 (mitochondrial E3 ubiquitin protein ligase 1)
- FBXO7 (F-box protein 7)
- SEPTIN5 (septin 5)
- ERH (ERH mRNA splicing and mitosis factor)
- ACAD9 (acyl-CoA dehydrogenase family member 9)
- TMEM243 (transmembrane protein 243)
- PRR14L (proline rich 14 like)
- SLC35A2 (solute carrier family 35 member A2)
- SMARCD3 (SWI/SNF related BAF chromatin remodeling complex subunit D3)
- HMGN1 (high mobility group nucleosome binding domain 1)
- COX7A2 (cytochrome c oxidase subunit 7A2)
- KIF20B (kinesin family member 20B)
- RTL8C (retrotransposon Gag like 8C)
- CNN3 (calponin 3)
- TPM1 (tropomyosin 1)
- ATP6V0C (ATPase H+ transporting V0 subunit c)
- SEC31A (SEC31 homolog A, COPII component)
- LMTK2 (lemur tail kinase 2)
- SMIM3 (small integral membrane protein 3)

Set: BD-63-KJ69_10uM
Dose=10uM, Calcipotriene, Vitamin D analog targeting BGLAP, VDR (Novartis, 5288783)
Link: https://pubchem.ncbi.nlm.nih.gov/compound/5288783
